Organism: Homo sapiens
Source: Enrichr library L1000 Kinase and GPCR Perturbations
Set type: genes differentially expressed after knockdown, knockout, mutation or overexpression of the named gene
Resource: https://clue.io/

Up-regulated or higher (300):
ADAMTSL2, ADCYAP1R1, ADPRH, ADRA1A, AGRP, AGXT, ALX3, AMPD3, ANKZF1, AP5Z1, APEX2, ARSD, ASMTL-AS1, ATAD5, ATXN2L, AVPR1B, BAIAP2, BAZ2A, BAZ2B, BET1L, BRF1, BRS3, BTBD18, BTRC, CACNA1F,
CCDC82, CCZ1, CDADC1, CDKL5, CDKN2A-AS1, CEP164, CFAP410, CHRNA4, CHRNE, CIITA, CLDN11, CLEC4M, CNOT4, COLGALT2, CPLANE2, CRHR1, CROCCP3, CRTC1, CRX, CRYAA, CXCL2, CXXC4, CYP2D6, DCAF15, DCAF4,
DEPDC5, DHDDS, DHX34, DNAJC4, DRD2, DRICH1, E4F1, EEF1A1, EFR3B, EML2, EML3, EMX1, EPB41L5, ERP44, ESRRA, EVX1, F11, FAM182A, FAM3A, FAM86C1P, FBXW10B, FETUB, FKBP6, FLJ11710, FLJ20712,
FMNL1, FSTL4, GABRR2, GCGR, GHR, GJC2, GNL3L, GOLGA2P5, GON4L, GPR132, GPR15, GPX5, GRIA3, GRTP1, GSTT4, GTF2A1, GTPBP4, GUCY1A2, GUCY2F, HAND2, HCFC2, HECW1, HERC3, HTR1A, IL22,
IL36R, INF2, INSRR, IP6K1, IRF5, IST1, KCNH1, KCNJ5, KCNMB2, KEAP1, KIF25-AS1, KIF26B, KLHL25, KLHL27, KLK15, KRIT1, KRT19P2, KRT35, L3MBTL1, LAMC3, LARP4B, LARP7, LCAT, LCMT2, LFNG,
LIMK1, LIN7B, LINC00574, LINC01558, LINC01711, LOC100507284, LOC155060, LOC257152, LOXL3, LPAL2, LTC4S, MAP3K19, MASP1, MASP2, MAU2, MBTD1, MED27, MLLT10, MMACHC, MORC2, MR1, MRAS, MRM1, MRNIP, MYL6,
NCAPH2, NCOA3, NECTIN1, NENF, NFATC1, NFX1, NOS1, NPFF, NPFFR1, NSUN3, NTN3, NUDT7, NUDT9, NUP188, NUP88, NXPH3, NYX, OR2S2, OR5I1, OR7C2, OSBPL10, OSBPL2, P2RX2, PACS1, PDE7B,
PDGFB, PDPR, PGM5, PHKG1, PI4KB, PIK3R5, PITX3, PLA2G2E, PMS2P2, POLDIP3, POLR2A, POU6F1, PPARA, PPARG, PPP1R37, PPP2R5A, PPP6R2, PRDM8, PRLH, PROZ, PSKH1, PSMD9, PTGER1, PTPRO, PZP,
QSER1, RABEP1, RAX, RCC1L, RCVRN, RDH16, RGS12, RHO, RLBP1, RNF122, RNF216, RNF25, RPL18, RPL23A, RPL27, RPL32, RPL35A, RPL37, RPL41, RPL7, RPL7A, RPS15, RPS18, RPS19, RPS23,
RPS24, RPS27A, RPS3A, RRP8, RUNX2, SCAND2P, SEC14L4, SEMA7A, SERPINA10, SGSM2, SIGLEC9, SLC12A3, SLC16A8, SLC22A7, SLC26A1, SLC49A3, SLC4A5, SLC5A7, SMAD5-AS1, SMG6, SNAPC3, SNRNP70, SPOUT1, SRD5A2, SRRT,
SSTR4, SUGP1, SUZ12P1, SYDE1, SYT12, SZT2, TAB1, TAF6L, TAS2R1, TBL1Y, TBX1, TBX4, TBXA2R, TCL6, THAP3, THRA, TIAL1, TM2D1, TMEM63A, TNR, TNS4, TP73, TPT1, TRADD, TRIP11,
TRPV5, TSC1, TUT1, UBC, UNC45A, UROD, VAC14, VPS16, VPS53, VWA7, WAPL, WNT16, XYLB, ZBTB17, ZBTB40, ZC3H14, ZFP2, ZFP64, ZFPL1, ZNF205-AS1, ZNF224, ZNF335, ZNF343, ZNF510, ZNF839

Down-regulated or lower (300):
ABCB11, ACADVL, ACTL6B, ADAM20, ADAM3A, ADAMTS20, ADGB, ADGRE3, ADGRF1, AGTPBP1, ALDOC, ALG12, ALPI, AMACR, ANKRD40, ANP32E, ANTXR1, ARHGAP11A, ARHGDIG, ARMC9, ARRB1, ASMT, ATP1A3, ATP2C1, ATP6V0A2,
BBS7, BECN1, BEST1, BRSK2, BTBD7, BTG4, CABP1, CACNB1, CAMK2A, CAMKMT, CAPN11, CASP5, CBLB, CCN1, CCN2, CCNJL, CD160, CDC25C, CDC50A, CDK20, CDK5R1, CDKAL1, CDKL2, CDKN2D, CEACAM4,
CENPO, CEP97, CFAP74, CHRNA5, CLDN9, CNKSR1, CNTLN, COIL, COX11, CRYGC, CT62, CUTC, CYTH3, DAPK3, DCAF17, DELE1, DELEC1, DGCR5, DHX57, DMAC2, DNA2, DNAH2, DOC2A, DOCK5, DPP3,
DPY19L1, DRD3, DUS4L, EFCAB6, ELOVL5, EMC3, ENTPD7, EPO, ERCC6L, EXOSC1, EXTL3, F2RL3, FABP2, FAM149B1, FAP, FASLG, FBXO24, FGF18, FRAS1, FSTL1, FXYD7, FYN, GAD2, GAPDH, GDE1,
GFRA3, GJA9, GMCL1, GMPR2, GNG13, GNG3, GPR45, GPR75, GRIN2D, GTF2A2, H2AP, H2BC3, H3-4, H3C3, H3C7, HHIPL2, HJURP, HMGCR, HNRNPA3P1, HNRNPUL2, HRH3, HTR1D, HTR1E, IGHV5-78, IGLV6-57,
IL3, ILF3, IQCK, IZUMO4, KCNJ12, KDM4D, KDM5B, KIAA0513, KIF5A, KIR2DL2, KIR2DS1, KIT, KLRD1, KRTAP5-9, LAMA1, LCMT1, LILRA1, LOC100128640, LOC100130741, LOC100287483, LOC100507619, LOC646934, LRAT, LSM5, LZTS1,
MADCAM1, MAL, MAP2K2, MAP3K9, MAPRE2, MAPRE3, MBNL1, MELTF, MGAT5, MKRN3, MMP11, MOS, MPZ, MSI1, MTMR8, MTNR1B, MYCNOS, MYF5, NACA2, NAV3, NCDN, NCLN, NDUFA5, NDUFAF5, NEK2,
NOCT, NOL10, NPTXR, NPY2R, NSUN7, NT5M, NTAQ1, NUBP2, NUDT13, NUFIP1, OPA1, OPRM1, OR2F1, OR3A2, OTUD7B, PANK3, PCDHA2, PCNX2, PCSK6, PCYT1B, PDGFRL, PFN1, PGRMC1, PHAF1, PHF24,
PIAS2, PIN1P1, PKD2L1, PLK4, POU3F1, PPM1G, PPP1R14D, PREPL, PREX2, PRMT8, PRRG3, PRUNE1, PSMD4, PTGDR, PTH, PTTG3P, PXDN, PYGL, PYGO1, QPCTL, RAD21L1, RANBP17, RAPSN, RFX3, RHOBTB1,
RMND5B, RND3, RPH3A, RUSF1, RXFP3, SARS2, SCLY, SCN11A, SDHB, SEC24D, SEMA3D, SENP2, SETD2, SFRP5, SKP2, SLC25A23, SLC29A2, SLC33A1, SLC4A8, SLC66A3, SLC9D1, SMU1, SNCB, SNTB1, SOX1,
SPATA31C2, SPATA31F2P, SRBD1, SSBP3, SSTR1, STK11, STMN3, SULT4A1, SUZ12, SYN2, SYNGR3, SYT5, TAAR5, TAGLN, TAS2R7, THOC5, TMCC1, TMED10, TMEM151B, TMEM209, TMEM238L, TMEM97, TNFRSF9, TNP2, TPI1,
TRMT61B, TRMT9B, TRPC3, TRPC7, TTC28, TTLL5, TUBA3C, TUBA3D, UBE2D1, UBE2D2, UBR2, URB2, USP22, VCPIP1, WDR18, WDR33, ZIC4, ZMAT4, ZNF197, ZNF324, ZNF536, ZNF609, ZNF639, ZSCAN12, ZSCAN5A

Set: NTRK1 knockdown 96h HA1E
